GSE125014 6 V 5 ENZALUTAMIDE HUMAN
Homo sapiens, Enrichr library RummaGEO DrugPerturbations 2025

Study: GSE125014
Set type: genes differentially expressed after treatment with a drug or compound
Resource: https://rummageo.com/

Up-regulated or higher (744):
UBE3B, SLC4A2, SNAPIN, NUTF2, MMP24, TUBG1, PRKD2, DICER1, ITPR2, ACOX2, TRA2A, NEDD8, CERT1, RNF5, HAT1, KBTBD3, SERHL2, ATG7, ZBTB5, DCUN1D4, ETFA, MADD, UNC13D, MYLK, PLEKHB2,
BRD2, MAP2K4, KANK2, EGFL7, RHPN2, PHF23, HNRNPL, CAPN2, DTNB, NBR1, ADGRG6, NDUFAF4, SLC51A, SKI, NOTCH2NLC, NEDD9, ARPP19, CDC6, ARPC2, PHLPP1, DZIP3, RBFOX2, KMT5B, TMEM50B, AXIN2,
REEP3, NUDT18, SLC39A9, DYNLT1, MYL6, IL32, ZMYND8, AOC1, NUDT4, TRAPPC14, KRT80, KCNC3, MCAM, CLIC1, ARID4B, CYB561D2, CDK19, RIMKLA, LCOR, MVP, PFN1, RAB11A, DNAJC12, PINK1, TM7SF2,
TMEM63B, ZNF267, EDRF1, MBD5, MTMR9, ZDHHC7, RNF145, TCIM, CDK9, SLC2A6, FAM91A1, ABCA7, UBE2L3, RAB6A, DCTN1, GNG13, MTMR3, SUSD2, ADPRHL1, UFSP2, CCND3, TMEM25, TBX10, SEC23A, SPRTN,
ATAD2, ARRB1, MYO9A, RNASEH2C, CD59, FOXN1, GMNN, CHRNA2, RAB2A, KRT8, COPZ1, PEBP1, GARNL3, DENND5B, TUSC2, MTOR, PSME1, H4C15, NEDD4L, VPS25, SMARCC2, CERS2, DNAJB5, KATNAL1, TONSL,
UBE2D3, TSPAN31, GTF2E2, RBP5, TSPAN4, PIP4P1, NACC2, GPR137, ADAM9, C6orf120, SPG7, TSPAN14, TULP4, SERINC3, EIF4E1B, NXN, UHMK1, HS6ST2, ADD1, PIK3IP1, PPP6R2, LRRC57, NPC1, GNB1, ACSS2,
MCL1, NDFIP1, GPR107, ANKRD52, ATP6AP1, PPP2R1B, CRK, CAB39, GNS, KCTD1, LCN2, KRT86, STYX, TLL2, HSPB1, KCTD10, TNS2, HSD17B7, NEMP1, NDUFS6, SLC11A2, GPR63, EHMT1, PSEN2, SELENBP1,
CPT2, FBXO33, SYNGR3, IDH3G, KIF2A, MACROH2A1, C2orf76, STEAP1, PIAS1, HRNR, ATP6V0C, WEE1, POLA2, MTFR1L, PPP2R2A, SUDS3, SLC38A3, BECN1, PGAM4, ACADSB, CARNS1, SNN, GCNT1, PLEKHB1, GPT,
LIN7A, DDX3Y, PTEN, BNIP3L, C6orf89, SETBP1, PHKG2, FAM13A, SLC44A2, DSTYK, DPP8, RHBDF1, GPSM3, STX3, ACP2, EEFSEC, RAB3B, KLHDC8B, MPP2, ANO5, EIF4E2, PGM2L1, BFSP1, MPZL3, HSPB8,
ZNF217, BRWD1, WDHD1, TUBB4B, CPT1A, FYRD1, DTNA, SESN3, SPACA6, G6PC3, PHAF1, STEAP2, DYNLRB1, KNTC1, GIPC1, DDX24, PIGN, ZKSCAN2, APOH, GGPS1, RALA, MRPL41, MYL12A, CREB5, MORF4L1,
DHX30, DNMBP, TRAPPC6B, ATP2A2, TMSB4X, SLC25A16, H3-3B, KDM3B, ZNF689, PRKAR1A, RAB33B, MIB1, DAXX, ABHD11, MRTFB, APEH, FDFT1, STRADA, ZNF791, CRYAB, SHKBP1, ID3, ARHGAP28, RELCH, SLC9A7,
CDSN, NECAP1, CEND1, SLC22A5, ZFYVE1, TK1, LMBRD1, STRN3, VPS52, SCD, VCL, H1-2, GRK1, MTERF4, CCNE1, RBM14-RBM4, COQ10B, GLO1, OSBPL9, PTK2, JUP, ABL2, H3C7, TBK1, TAOK1,
ATP6V1B2, CDC42BPB, DIDO1, DUSP10, ATP6V1H, SPTAN1, OXSR1, FBXW2, NAIP, ACSL3, TMPRSS6, PLCD4, MYL12B, DNAJB1, YPEL4, H2AC6, CAPZB, ABCC4, SSBP3, PIAS2, KBTBD7, TBCC, DNAJB11, TM9SF3, TPM1,
KIAA0232, GLYATL1, APOBR, SECISBP2L, C4A, FBXO38, QPRT, DEPP1, RLF, USP54, H2BC4, WWC1, FNBP1L, PCYOX1, IFT70A, PCDH11Y, PIP5K1A, MARK2, HEG1, SNRNP35, MOB4, UGT2B28, CALM2, MED25, PHTF2,
SNX17, AUH, USP32, VWA7, CHD4, LAMC1, RIPOR2, SLC50A1, HDAC8, HSP90B1, PKMYT1, MASTL, CNST, AMOTL2, FBXO21, OGA, PDE6G, VPS72, SSBP2, ASB8, NOTCH2NLB, PTPRH, OTUB1, SELENOT, ADAT1,
DOCK9, LAMTOR1, XXYLT1, RALGAPB, HLA-DMB, DENND2C, MYO1D, OIP5, TCFL5, RAB18, TNRC6A, TRAFD1, MYCBP, H3-7, HPX, RAB1B, TMEM41B, PANK2, TNFSF13, SENP5, SULT1A1, HYCC2, GDI1, LATS2, TUBA1A,
WDR26, PTGES2, ELOF1, PPP1CB, SECTM1, ABTB2, NDUFS3, MIPEP, NHLRC4, COL4A5, PLA2G2F, NIT1, IFT70B, EPB41L4B, DNAJC5, AGPAT3, ENDOD1, EEPD1, IYD, THRAP3, TMEM9B, POLR2A, LARP4B, H2BC21, SLC6A12,
PRPF38B, GRK5, ENPP5, GNAS, AGO4, PLEKHM3, PPP2CB, MPV17, PLPPR2, SALL2, POLK, TNNT1, PPP2R2D, APP, ATP8B1, GRHL1, PPP3CA, AP2A2, TMEM245, MIMS1, FRAT2, FRAT1, MAN1A1, ACTR2, NIPAL3,
APPBP2, ARID1A, GPR137C, GBE1, MAPRE1, NUP50, MLPH, HSPA5, MINDY2, SAR1A, SREK1IP1, ITFG1, STMN4, LAMB3, MPC2, SYT12, IQGAP1, BLOC1S4, SYNJ1, VWF, NDUFB4, DAAM1, UBA1, SERINC1, PIGS,
GSE1, ANK3, RBKS, GALNT10, KCNH6, MTCH1, SNX4, CYTH2, LAPTM4A, DNASE1, TECPR2, CLDN12, MAPK8IP2, ADAM10, FUCA1, TMEM120A, REEP5, ARHGAP30, LDHA, SLC25A44, BZW1, NPTN, MEGF8, FADS2, RAP1A,
ATP6V1E1, HSPA1B, RNF168, KRT18, GSTZ1, CCNA2, SEPTIN2, SPOCK2, ELP6, SLC26A6, CTSZ, GRB10, RIC1, YWHAH, GAPVD1, IL2RG, PGM2, GRB2, SLC45A1, CYLD, MYO6, RIMKLB, PPP1R1B, RABL3, CDC42SE1,
RNF138, RNASE3, DLAT, SMPD1, STAMBP, CLU, TNRC6B, DAND5, RPS6KB1, H1-4, GCNT2, TMEM59, TCTA, HBP1, USP25, VPS45, UAP1, LUZP1, TMEM181, MEPCE, POMT1, FSTL1, SORT1, MYH9, DNAJB4,
CHMP2A, RAMAC, UBE2V2, DDR2, PEX10, CERS4, IDI1, ERBB2, CHMP4B, C13orf46, SLC25A20, MARK3, ZNF541, H2BC11, SRSF5, NDUFA2, RNF167, UBR1, CALML4, PCMT1, SFXN3, CD7, PTPN6, LASP1, FOLR2,
KIAA0319L, ALAS1, OTUD7B, CYP1A1, TRAPPC1, RAB10, RNF114, SETD1B, FKBP3, CORO1C, MXD1, FBXL17, MPDU1, NUDT8, ABCC1, SLC9D1, LIMCH1, RHOA, CALM1, ELOVL1, SMIM14, TSPYL2, TSPAN3, MICU1, EHD4,
VLDLR, TRMT1L, CDS2, AMFR, NAV3, KDM5B, SLC9A8, SARAF, SLC6A4, INPP5A, KLC1, ESCO2, PLPP7, TOP6BL, ZNF680, AKIRIN1, H2AC19, CAMTA1, FBXO8, MIER3, AJUBA, PRKACB, YWHAQ, NPR2, SHCBP1,
TEAD1, TSG101, ATRN, AP3M1, NPC1L1, CFB, MYO1B, ASCC1, DRC12, CCDC127, TRMT112, CXXC5, TSNAX, ATP2B4, NAAA, SLC22A23, QRICH1, SACK1E, CNOT1, ADIPOR2, MCM4, EGLN1, RERE, RIC8A, ITSN1,
ATOSA, AKAP10, MBTPS2, XPR1, SERPINA1, TUBB4A, TAC4, XRCC2, ZKSCAN1, MIEN1, MRPL58, SRGAP2, MRTFA, ARPC5, ENSA, OTUD5, PXDN, BCAM, LMLN, IGIP, FZD5, FMO4, AGFG1, PIP5K1C, TMEM248,
TMEM185A, ZSWIM6, ZNF367, ATPAF1, PTCD2, LMNB2, RRM2, GABARAPL2, GUCY1B1, TBXA2R, TRERF1, XTBD1, TUBA4A, TTC38, CALM3, PDHX, FBXO32, FRMPD1, CDK1, MYT1, MARCHF6, APPL2, ZFAND6, PLPPR5, BAG6,
TTC19, NUDT9, GDPGP1, ACOT9, GYG2, FBXO10, ADAM15, YWHAZ, SRP14, NUP88, UBC, ARHGAP29, MYH10, API5, ZDHHC3, PBX2, TNFRSF12A, APH1B, MSANTD2, N4BP1, SP2, RUNDC1, WASHC4, KIF5C, DUSP16,
MTF2, VMP1, BMF, PLK4, YWHAE, IPO8, PTPN21, CFAP69, RNF4, VPS53, MYBL2, KAT5, SELENOM, GSTCD, PIKFYVE, RNMT, SF3B4, RALYL, PRAME

Down-regulated or lower (1128):
AADAT AARS1 AASS ABCA12 ABHD4 ABI3 ABL1 ABRAXAS1 ACAD11 ACADL ACOT11 ACP3 ACSL1 ACSL4 ACSM3 ACSS1 ADA ADA2 ADAMTS1 ADAMTS7 ADCY1 ADCY9 ADGRA3 ADIPOR1 ADISSP
ADM2 ADO ADRA1A ADRA2A AEN AFF3 AGO2 AHCY AHCYL2 AIDA AIF1L AKAP1 AKAP5 AKAP7 AKNA AKR1A1 ALDH1L1 ALDH1L2 ALDH4A1 ALDH5A1 ALKBH2 AMACR AMER1 AMZ2 ANAPC5
ANGEL1 ANK2 ANKRD10 ANO6 ANP32B AP1B1 AP1M1 AP3M2 APAF1 APCDD1 APEX1 APEX2 APMAP APOL6 AREG ARF5 ARHGAP19 ARHGAP26 ARHGAP35 ARHGDIA ARHGEF26 ARHGEF3 ARHGEF5 ARID5A ARK2C
ARNT2 ARRDC3 ASIC1 ASNS ASPH ASTN2 ATF4 ATG13 ATOH7 ATP10A ATP12A ATP2C2 ATP5MF-PTCD1 AZGP1 B4GALNT1 B4GALT1 BACE2 BAG2 BARD1 BBS2 BBS5 BCAT1 BCAT2 BCHE BCL2
BHLHA15 BIRC5 BKGD BLTP3A BLVRB BMP7 BRD1 BRD3 BRK1 BRPF3 BSPRY BTBD2 BTBD3 BTG2 BTN3A1 BTN3A2 BTN3A3 BZW2 C11orf24 C11orf71 C14orf132 C14orf93 C17orf58 C19orf73 C22orf23
C2CD2 C5orf22 C6orf132 C9orf40 CA12 CADPS2 CALCOCO2 CAMLG CAMSAP1 CARM1 CARS1 CASC3 CASTOR2 CBX2 CBX6 CCDC59 CCDC69 CCDC85B CCDC85C CCDC88C CCDC93 CCDC97 CCNB1IP1 CCNQ CD55
CDC25B CDC42EP1 CDCA7L CDIP1 CDK18 CDK5R1 CEBPG CEP164 CEP170B CEP20 CEPT1 CFAP92 CGREF1 CHAC1 CHDH CHID1 CHMP4C CHMP7 CHRFAM7A CHST15 CHST3 CILK1 CITED2 CIZ1 CKAP4
CLPB CMSS1 CMTM4 CNNM4 CNTNAP3 COASY COL3A1 COL5A2 COLEC12 COLGALT1 COMMD7 COPS7B COQ8A CORO2A COX7A2L CRACD CRADD CREB3L2 CRISP3 CRLF3 CRTAC1 CRYBG1 CS CSGALNACT2 CSKMT
CSMD1 CSRP1 CT45A10 CTDSP2 CTDSPL CTSL CTTN CTU2 CXCL16 CYB561A3 CYP4F11 DCAF11 DCP1A DDB2 DDHD2 DDI2 DDX54 DEAF1 DEGS1 DELE1 DESI2 DGCR6L DGKD DGKZ DHDDS
DHRS7 DIO3 DLGAP3 DLL3 DNAAF5 DNAJA3 DNASE2 DNPEP DOK6 DPAGT1 DPH5 DPP4 DPY19L3 DPYSL3 DPYSL5 DRAM1 DRAXIN DTD1 DUS3L DUSP4 DUSP9 DVL3 EAF1 ECE1 ECSIT
EDA EDC3 EEF1A1 EEF1B2 EEF1D EEF1G EFHD2 EFNA5 EFNB2 EFS EGF EGFR EHD3 EHF EIF1 EIF2D EIF2S2 EIF3D EIF3F EIF3H EIF3I EIF3K EIF3L EIF4A2 EIF4EBP1
EIF4EBP2 ELL3 ELOVL2 ENHO ENPP1 ENTREP2 EPB41 EPB41L2 EPG5 EPHA3 EPN2 ERAP1 ERI3 ERLIN1 ERN1 ERP29 ERVMER34-1 ESYT1 ETHE1 EVA1C FAM120B FAM13C FAM171A1 FAM174B FAM219B
FAM3C FAM8A1 FANCE FANCG FASN FAU FAXDC2 FBLIM1 FBXL5 FBXO41 FBXO45 FBXW8 FCHO2 FGF21 FITM2 FLYWCH1 FMNL2 FN1 FNDC10 FOXK1 FOXO3B FRAS1 FRRS1 FTCDNL1 FTL
FURIN FUT1 FXN FYN FZD2 FZD4 GAD1 GALNT3 GAREM2 GARS1 GATA2 GATD3 GBA2 GBP2 GBP4 GCHFR GDPD1 GFOD1 GGCT GIMAP2 GLIPR2 GLMP GLS2 GLUL GMDS
GNAI2 GNB4 GNMT GNPDA1 GNPTAB GOLIM4 GOLM1 GOLT1A GOSR2 GPAT3 GPAT4 GPC4 GPD1L GPD2 GPR137B GPR161 GPR37 GPRC5B GPRIN2 GPT2 GPX8 GRAMD1A GREB1 GRID1 GRK3
GSDME GSTA1 GSTK1 GTF3C1 GUSB GXYLT2 H2AC25 H2BC13 HABP4 HDHD5 HEATR6 HEBP1 HEMK2 HERPUD1 HES6 HES7 HINT1 HLA-E HMG20A HMGCS2 HMGN4 HMGXB3 HNRNPA0 HNRNPA1 HOXA10
HOXA11 HOXB6 HOXB9 HPCAL4 HPS4 HS1BP3 HS3ST1 HYOU1 ICA1 ICAM1 ICOSLG IDH1 IFRD2 IGBP1 IGF1R IGFBP3 IGSF5 IKZF3 IL15RA IL17RD IMPA2 IMPDH1 IMPDH2 INHBE INTS10
IPO4 ITGA6 ITGB1 ITPKB ITPRID2 IVNS1ABP JAKMIP1 JAM3 JCAD JOSD1 JPH1 KANSL3 KARS1 KATNB1 KBTBD11 KCNAB2 KCND3 KCNH8 KCNMA1 KCTD15 KEAP1 KHDC1 KIAA1191 KIAA1549 KIF1A
KIRREL1 KLF15 KLHL21 KLHL35 KLHL8 KLK2 KLK4 KLKB1 KMT5A LAD1 LAMB1 LARP1 LENG9 LETMD1 LGI2 LHX6 LIF LIFR LIMK1 LIN7C LMNB2 LMO4 LONP1 LOXL1 LPO
LRATD2 LRIG3 LRP8 LRRC8B LTA4H LYPLA1 MAGED4 MAGI1 MALL MAML1 MAOA MAP3K21 MAP4 MAPK13 MAPKAPK3 MARCHF8 MARS1 MARVELD1 MAST3 MAT1A MBOAT1 MCTP2 MED13L MED19 MED8
MEST METAP1 METTL16 METTL8 MGLL MIA3 MICAL1 MICALL1 MIOS MIS12 MIURF MKRN1 MLEC MLST8 MLXIP MMP11 MMP12 MMS19 MOCOS MOCS1 MON1B MORN4 MOV10L1 MPHOSPH6 MPP3
MPZL2 MRAS MRPL11 MRPL17 MRPL30 MRPL4 MRPL9 MRPS2 MRPS27 MSI1 MTCL1 MTFMT MTHFD1L MTHFD2 MTMR1 MTURN MTUS1 MTX1 MUC5AC MUSK MVB12B MYC MYO19 MYORG MYRIP
NAALADL2 NACA NAGA NAP1L1 NAT9 NCK1 NCKAP5L NCOA4 NCOA6 NCOR2 NCR3LG1 NCS1 NEO1 NETO1 NEU3 NF2 NFE2L3 NHEJ1 NHSL1 NIBAN1 NKAIN3 NKAPD1 NKX3-1 NLE1 NLGN1
NLRC5 NME2 NOA1 NOAZFP NOB1 NOMO1 NONO NOPCHAP1 NPAS1 NPAS2 NPC2 NPM1 NPM3 NPRL3 NPTXR NR2F1 NREP NSD1 NSD2 NT5M NUCB2 NUDT11 NUDT16 NUDT2 NUDT3
NUP210 NUPR1 NXT1 OCRL ODF2 OPRK1 OSBPL1A OSMR OTULINL P3H1 PABPC1 PABPC4 PACC1 PAK4 PAQR8 PARK7 PAX9 PCBD1 PCDHGA9 PCDHGB5 PCID2 PCK2 PCNX1 PDE10A PDE1A
PDE2A PDGFRL PDIA5 PDK2 PDLIM1 PDP2 PDPR PEF1 PEMT PEX26 PGAM5 PGAP3 PHC1 PHC2 PHETA1 PHF8 PHGDH PHKA1 PHLDA3 PI4KB PIK3R6 PIP5KL1 PIR PITPNA PKIB
PKIG PKP2 PLA2G4F PLA2G7 PLCH1 PLK2 PLK3 PLPP1 PLXNA1 PMAIP1 PMEL PMEPA1 PML PNMA2 PNMA3 PODXL POLE POLE4 POLR1A POLR1E POLR1H POLR3D POM121 POM121C POMGNT1
POPDC3 PPARD PPARGC1B PPIB PPM1F PPM1H PPP1R3D PPP6R1 PPRC1 PRAC1 PRCC PRKAB2 PRKAR1B PRKCSH PRKRA PRKX PRNP PROCR PRPF40B PRPS2 PRR3 PRRC2B PRSS2 PRSS23 PRSS58
PRTG PRXL2B PSAT1 PSD4 PSPH PTDSS1 PTPN23 PTPRB PTRHD1 PYCR1 PYGL QARS1 RAB3IL1 RAB5B RAB7A RABGGTB RACK1 RAD23A RAD51D RAI14 RANBP10 RANBP3L RANGRF RAP1GAP2 RAPGEF1
RASEF RBL2 RBM15B RBM38 RCBTB1 RCC2 RCN1 RELN REPS1 RETSAT REXO2 RFFL RFLNB RGS17 RHBDD1 RHOBTB3 RIMS1 RIMS4 RIPOR1 RITA1 RMND5B RNF10 RNF130 RNF14 RNF144B
RNF187 RNF24 RNF31 RNF41 RNF43 RNFT2 RNPEPL1 RNPS1 RPAIN RPF1 RPIA RPL10A RPL11 RPL12 RPL13A RPL14 RPL15 RPL17-C18orf32 RPL19 RPL21 RPL23 RPL23A RPL26 RPL27A RPL28
RPL3 RPL30 RPL31 RPL32 RPL34 RPL35 RPL35A RPL37 RPL37A RPL4 RPL5 RPL6 RPL7 RPL7A RPLP0 RPLP1 RPS10 RPS12 RPS13 RPS15A RPS16 RPS17 RPS18 RPS19 RPS20
RPS21 RPS23 RPS25 RPS27 RPS27A RPS3 RPS3A RPS4X RPS5 RPS6 RPS6KA2 RPS7 RPS8 RPSA RPUSD3 RRM2B RSAD1 RSL24D1 RTN4R RUFY1 RUNX2 RUSC1 S100A11 S100P SACK1F
SACK1G SACK1H SAPCD2 SARM1 SARS1 SAYSD1 SBK1 SCAMP3 SCARB1 SCD5 SCMH1 SCPEP1 SDCBP2 SEC14L3 SEC24D SEC61A1 SEL1L SEL1L3 SELENON SEMA3C SEMA4A SEMA6C SEPTIN10 SEPTIN11 SEPTIN3
SEPTIN4 SEPTIN8 SERPINI1 SERTAD2 SESN1 SESN2 SFSWAP SGPL1 SH3BP2 SH3BP4 SH3BP5 SH3PXD2A SH3PXD2B SH3RF3 SHISAL1 SHMT2 SHROOM1 SIGMAR1 SIX1 SLC16A1 SLC16A2 SLC18B1 SLC1A4 SLC1A5 SLC25A15
SLC25A22 SLC25A43 SLC25A5 SLC25A6 SLC29A2 SLC33A1 SLC35F2 SLC35G1 SLC36A1 SLC39A3 SLC3A2 SLC43A1 SLC44A1 SLC45A3 SLC46A1 SLC4A10 SLC4A4 SLC5A6 SLC6A9 SLC7A1 SLC7A11 SLC7A2 SLC7A5 SLC9B2 SLCO4A1
SLCO5A1 SLIT3 SLITRK3 SMAGP SMARCA4 SMCR8 SNAP23 SND1 SNX27 SNX6 SOCS4 SOD2 SORD SP6 SPATA18 SPIN3 SPTLC2 SREBF2 SRF SRPRA SRPX SSH3 SSR2 SSR3 SSR4
SSRP1 ST6GAL1 ST6GALNAC4 ST6GALNAC5 ST8SIA4 STAP2 STAT3 STAT5A STC2 STEAP3 STK24 STK32C STK33 STK35 STK40 STON2 STX12 STXBP6 SUMF2 SURF4 SYNE3 SYT4 SYTL1 TACC2 TACR1
TAF1D TAF4B TAFA2 TALDO1 TARBP1 TARS1 TBC1D16 TBC1D20 TBC1D24 TBC1D25 TBC1D2B TBC1D5 TCAF1 TCP11L1 TDRKH TEAD4 TEF TESK2 TEX264 TFPI TGDS TGFA TGFBR3 TGFBRAP1 THEM5
THEM6 THG1L THNSL2 TIGD6 TK2 TLCD3A TLCD5 TLL1 TLR3 TMBIM1 TMED3 TMED8 TMEFF2 TMEM106C TMEM120B TMEM123 TMEM150A TMEM150C TMEM154 TMEM179B TMEM184B TMEM185B TMEM214 TMEM231 TMEM266
TMEM268 TMEM39A TMEM42 TMEM43 TMEM52 TMEM87A TMEM87B TMEM98 TMPRSS2 TNFAIP1 TNFRSF10B TNFRSF21 TNIP1 TOLLIP TOM1L1 TOMM20 TOP1MT TOR3A TOX3 TOX4 TP53BP2 TP53I11 TP53I3 TPD52L1 TPPP
TRAF7 TREX1 TRIB3 TRIM14 TRIM36 TRIM37 TRIM4 TRIM44 TRIM45 TRIM68 TRMT61A TRPV6 TSC22D3 TSLP TSPAN17 TSPAN33 TSPAN7 TSPOAP1 TSPYL4 TSR3 TTC21B TTC23 TTC39B TTC7B TTL
TTLL4 TTPA TUB TUBE1 TUBGCP3 TXLNA TXNDC11 TXNDC5 TXNRD1 TYRO3 UAP1L1 UBE2D4 UBE2G2 UBE2L6 UBE2O UBE2Z UBN1 UBN2 UBQLN4 UCK2 ULBP1 UNG USP13 USP22 USP27X
UTP14A UXS1 VASH1 VMA22 VOPP1 VPS26B VSIG2 VWA2 VWC2L VWDE WDFY2 WDR13 WDR48 WDR6 WDR75 WDTC1 WNT10A WNT10B WNT5A XBP1 XPC YARS1 YBX3 ZBED3 ZBED4
ZBTB12 ZBTB43 ZBTB47 ZCCHC24 ZFAND1 ZG16B ZHX3 ZNF275 ZNF319 ZNF32 ZNF333 ZNF367 ZNF385B ZNF496 ZNF516 ZNF558 ZNF593 ZNF598 ZNF621 ZNF629 ZNF664 ZNF70 ZNF704 ZNF74 ZNF83
ZNHIT3 ZP3 ZXDC
